# Minodronic acid_MIA PaCa-2

Organism: Homo sapiens
Source: Harmonizome dataset Tahoe Therapeutics Tahoe 100M Perturbation Atlas
Set type: drug perturbation
Association: gene-drug perturbation associations by differential expression of gene following drug perturbation
Measurement: gene expression by RNA-seq

Minodronic acid perturbation in MIA PaCa-2 cell line (Tahoe Therapeutics)

Increased expression (100):
PSD3, TM4SF1, GAPDH, ERRFI1, CAPRIN2, DST, UBC, MT2A, BCAR3, WWTR1, STAT1, CFLAR, EMP1, MYH9, JUN, EZR, LOC112694756, HIVEP3, ASAP1, ANGPTL4, SDC4, HNRNPA2B1, AHNAK, PRELID2, EEF2,
BIRC3, VCL, FMNL2, ENO1, EREG, TP63, CD44, NPAS2, SPTAN1, ITGB1, HSPA8, SQSTM1, TMSB4X, MACF1, SPAG9, ZSWIM6, NT5E, MT1E, PLEC, PDE10A, RPS27A, ZBTB38, SOD2, NPM1, PARP14,
KMT2E, APLP2, TGM2, ADARB1, RERE, HSP90AB1, PYGL, SVIL, MT1X, RFFL, GCLM, VMP1, SLC20A1, PTPN12, ACTN1, APP, MCL1, DDX5, DNAJC5, EIF4A1, HIVEP2, BICD1, SMAD3, ARHGAP5, DNTTIP1,
UBR4, RUNX1, WARS1, OAS3, SDK1, USP12, ITPR3, ATP2B4, EEF1A1, ASAP2, NIBAN2, SP100, HOMER1, BIRC2, PKM, H1-0, IGF2BP3, S100A6, PLEKHA4, HPCAL1, CXCL8, IL6ST, PRKCE, PPP1R15A, NEK10

Decreased expression (100):
DLG1, SRGAP1, HSP90B1, SEMA3A, PTMA, GPRC5A, POTEF, EFNA5, EHBP1, TANC2, PABPC1, EPHA4, ENO2, IL1RAPL1, HMGA1, SLC38A2, GOLGA4, CANX, CENPF, WASF2, SEMA3C, RPL35A, CFAP299, IBTK, TMEM123,
MAP1LC3B, GARS1, ZFP36L1, VDAC1, RAI1, FTL, ANKHD1, IARS1, TOMM20, LMAN1, AKAP9, TTC3, MAP4, PDIA3, ERO1A, BIRC6, MBNL2, GNPDA1, EPB41, THOC2, KDM5B, CD109, MYADM, P4HB, FTH1,
TIMP2, TOP2A, BRWD1, PIK3C2A, KPNB1, PTPRF, LRRC49, STXBP5, EPRS1, EIF1, ANKRD28, CDK19, MYOF, WSB1, P4HA1, FNBP4, NDRG1, CITED2, ANKRD12, SPIRE1, PIAS2, RBPJ, DOCK11, ZCCHC7, ALDH7A1,
SMG1, ATRX, SYT1, RBM25, RPL37A, KHDRBS1, ARHGAP12, GFPT1, NUCB2, FAM162A, MTDH, UAP1, PKN2, RPS6, COL5A2, TAF1D, PRKRIP1, GART, LARS1, AMBRA1, WDR43, RAD50, UACA, UBXN4, MAP4K5
